Organism: Homo sapiens
Source: Harmonizome dataset LINCS L1000 CMAP Chemical Perturbation Consensus Signatures
Set type: small molecule perturbation
Association: gene-small molecule associations by differential expression of gene following small molecule perturbation
Measurement: gene expression by L1000 assay

Decreased expression (2):
- SUV39H1 (SUV39H1 histone lysine methyltransferase)
- CLCA4 (chloride channel accessory 4)

Gene set: BOX-5
